CPC010 VCAP 24H-dactinomycin-10.0
Homo sapiens, Enrichr library LINCS L1000 Chem Pert

Set type: genes differentially expressed after treatment with a drug or compound
Resource: https://clue.io/

Up-regulated or higher (70):
- QKI (QKI, KH domain containing RNA binding)
- DOCK6 (dedicator of cytokinesis 6)
- LDB3 (LIM domain binding 3)
- AMFR (autocrine motility factor receptor)
- KRT5 (keratin 5)
- CCR9 (C-C motif chemokine receptor 9)
- MYO1F (myosin IF)
- EPS15 (epidermal growth factor receptor pathway substrate 15)
- KCNF1 (potassium voltage-gated channel modifier subfamily F member 1)
- HNRNPH2 (heterogeneous nuclear ribonucleoprotein H2)
- RREB1 (ras responsive element binding protein 1)
- DELEC1 (deleted in esophageal cancer 1)
- EDA2R (ectodysplasin A2 receptor)
- APOA1 (apolipoprotein A1)
- BRF2 (BRF2 general transcription factor IIIB subunit)
- CYP3A7 (cytochrome P450 family 3 subfamily A member 7)
- SOX11 (SRY-box transcription factor 11)
- ZNF839 (zinc finger protein 839)
- ARID4B (AT-rich interaction domain 4B)
- CHRNG (cholinergic receptor nicotinic gamma subunit)
- BLTP1 (bridge-like lipid transfer protein family member 1)
- HEMK1 (HemK methyltransferase 1, mitochondrial release factors N(5)-glutamine)
- ITGBL1 (integrin subunit beta like 1)
- TRMT5 (tRNA methyltransferase 5)
- NPRL2 (NPR2 like, GATOR1 complex subunit)
- HSPA13 (heat shock protein family A (Hsp70) member 13)
- PODXL (podocalyxin like)
- KDELR2 (KDEL endoplasmic reticulum protein retention receptor 2)
- NALF1 (NALCN channel auxiliary factor 1)
- CYP51A1 (cytochrome P450 family 51 subfamily A member 1)
- BAHCC1 (BAH domain and coiled-coil containing 1)
- PDE4DIP (phosphodiesterase 4D interacting protein)
- CLOCK (clock circadian regulator)
- GNL3L (G protein nucleolar 3 like)
- ASMTL (acetylserotonin O-methyltransferase like)
- ZNRF4 (zinc and ring finger 4)
- FAM149B1 (family with sequence similarity 149 member B1)
- TNFAIP8 (TNF alpha induced protein 8)
- PLSCR2 (phospholipid scramblase 2)
- P2RY14 (purinergic receptor P2Y14)
- NPEPL1 (aminopeptidase like 1)
- ADAM17 (ADAM metallopeptidase domain 17)
- STUB1 (STIP1 homology and U-box containing protein 1)
- AHCYL2 (adenosylhomocysteinase like 2)
- SLC29A1 (solute carrier family 29 member 1 (Augustine blood group))
- RPA1 (replication protein A1)
- GPR22 (G protein-coupled receptor 22)
- GRB7 (growth factor receptor bound protein 7)
- RPL18 (ribosomal protein L18)
- C11orf58 (chromosome 11 open reading frame 58)
- PLEKHH3 (pleckstrin homology, MyTH4 and FERM domain containing H3)
- KBTBD2 (kelch repeat and BTB domain containing 2)
- CYP2D6 (cytochrome P450 family 2 subfamily D member 6 (gene/pseudogene))
- KCNJ3 (potassium inwardly rectifying channel subfamily J member 3)
- MAPKBP1 (mitogen-activated protein kinase binding protein 1)
- SPINK2 (serine peptidase inhibitor Kazal type 2)
- NQO2 (N-ribosyldihydronicotinamide:quinone dehydrogenase 2)
- ISL1 (ISL LIM homeobox 1)
- CNOT7 (CCR4-NOT transcription complex subunit 7)
- MBD3 (methyl-CpG binding domain protein 3)
- LRRC15 (leucine rich repeat containing 15)
- POLR1HASP (POLR1H antisense, pseudogene)
- BCKDHB (branched chain keto acid dehydrogenase E1 subunit beta)
- TLE6 (TLE family member 6, subcortical maternal complex member)
- HSPA1A (heat shock protein family A (Hsp70) member 1A)
- ANAPC5 (anaphase promoting complex subunit 5)
- ESR1 (estrogen receptor 1)
- IQSEC3 (IQ motif and Sec7 domain ArfGEF 3)
- PPP1R14B (protein phosphatase 1 regulatory inhibitor subunit 14B)
- CD6 (CD6 molecule)

Down-regulated or lower (125):
ZWILCH, PLS1, SENP6, ODR4, TBP, PROS1, CDC25A, ZNF862, FBN2, MOG, MYL9, CDK10, CFAP410, ALDH4A1, KLF3-AS1, C2, CNOT6, GRB10, CRIPT, PSMG1, TNFRSF9, LST1, FAM50A, PLCB3, AAK1,
ARFGAP1, ERLIN1, EXOC7, LAMP5, CDKN2D, EIF1, GRIA3, FETUB, HSPH1, NAXD, AGBL3, AKT1, CCDC144A, BRD3, DDX5, PSMC6, DCTN1, SNCA, IGHM, NAV2, ABCA5, CETN3, ING1, JADE2, FBXL6,
ASIC3, AKAP13, EAF2, HNF4A, ABCA6, CDC14A, FEN1, ZMYM2, AOX1, TSLIG2, ADPRM, ADGRE5, DNAJC4, TPD52L2, DDR1, SRC, EVPL, COL11A2, BAD, KCNH6, ZNF821, INF2, ATN1, CDS1, ALDH1B1,
ZSCAN5A, ZNF83, ATF6, DPYD, PSMD2, CTNND1, NGRN, TRIB1, DOK4, ENPP1, ADAMTS6, MAPKAPK2, C19orf53, DSG2, SLC35F2, ABCF1, ETNK2, ZSCAN2, FAM120A, CADM4, ZSWIM1, C8A, CHIC2, DNAJB4, FBXO40,
ZSCAN18, METRN, EXD3, P4HA2, APOC1, CD14, LHCGR, PSME1, PRKACA, GTF2H1, DSN1, ZNF91, ATP2B3, CMA1, CNOT4, AGXT, CCDC88A, GLOD4, HECW1, IMPG1, CACYBP, ABCA12, CSNK2A2, TARBP1, CDC14B
